# KISS1R GALP

Organism: Homo sapiens
Source: Enrichr library LINCS L1000 Chem Pert Consensus Sigs
Set type: genes differentially expressed after treatment with a drug or compound
Resource: https://maayanlab.cloud/sigcom-lincs/#/Download

Up-regulated or higher (242):
PEMT, ABCB1, TBC1D9, MAFB, CALR, TRIM29, SLC7A11, MGP, MME, OXR1, CD93, DGLUCY, ATP6AP1, TBL1X, S100A14, SNRPB, BBOX1, PIGP, ZBED2, PIPOX, ATP10D, CARMIL1, FAM3A, MFAP2, ACSF2,
SSPN, LAT2, NSDHL, BTN3A3, PYGB, TACSTD2, PLEKHB1, LAMC1, CPM, SLC25A46, PTPRG, SQLE, ID4, FMO1, MAGEA12, PPIC, ANOS1, GJA1, BCAP31, CCND2, JUND, CCR1, IDS, DNAJA3, RBP1,
KRT5, MAMLD1, UCHL1, GCLM, CTSV, ST3GAL1, ACAA2, COL1A2, RFX5, STAR, STK38L, GZMB, TMEM187, DIXDC1, MGST3, YES1, TPPP3, PLAAT3, MSRB2, NPR1, APOA2, SPAG4, TMEM176B, FGFR3, KRT17,
CETN2, NDRG1, GSTT1, LCP2, YIF1A, WAC, SERPINB5, AKAP1, COL3A1, PRPF4, WNK1, CDH2, PRDX2, AKR1C2, G0S2, FOXG1, CPVL, FOXC1, HACD2, HOXC6, THBS2, SCGB2A1, VAMP7, DLG5, MAPKAPK3,
DHDDS, SLC6A8, CNPY3, MAN1A1, TKTL1, LGALS3, CYP26B1, NCF2, GRB14, CHSY1, LRRC17, TMPRSS3, TPM4, SCML1, PCK2, GSTA1, MMP12, ACOT13, EGFL6, GLDC, RAD23A, SERPINE2, ZNF185, PNMA2, SGK1,
MTA1, FGFR1, NAV2, IRAK1, MAOB, CXCL9, WFDC2, ADIPOR2, DDHD2, PGK1, SHC1, CHAC1, NT5DC2, MSLN, RRAD, L1CAM, PLTP, FCHSD2, CST4, LGR5, BHLHE41, ABLIM1, TJP2, COL9A3, SERPINA5,
NINJ2, SSR4, NEK7, MAGEA6, DKC1, RBP4, TAPBPL, SERPINA1, NEBL, MTMR1, GTPBP8, FASTKD5, G6PD, GPC3, GSTA4, DEPP1, PLOD2, AGT, LEF1, GLA, DKK1, SCRG1, TSPAN8, CLIC3, VLDLR,
GATA4, GANAB, PHKA1, PGD, ERGIC3, TLR4, ERGIC2, ACE2, BTN2A2, ARHGDIB, GABRP, COL6A3, CDH1, SEPHS1, DRC9, SERPINA3, DHFR, TMT1A, S100A13, PIR, MAGEA1, KRT7, SLC47A1, SLC25A13, ALDH8A1,
CHEK2, RPS4Y1, CST3, MUC16, SLC2A1, TNFRSF10B, LYZ, CES1, CX3CR1, LAMB3, BAD, SUV39H1, IGFBP2, SLC39A4, BLVRB, NAA10, PLA2G2A, TM9SF3, AMIGO2, FLRT3, HAL, MAGEA3, POSTN, AMMECR1, ARHGEF6,
CCR2, HSD11B1, HLA-DPA1, MXRA5, FAM120A, BEX1, ASRGL1, TFEB, HAUS7, ANGPT1, PPARGC1A, SLC35G2, MVP, IMPA2, B9D1, XPO7, PCCB

Down-regulated or lower (247):
ABHD3, ADH1B, AK5, AKAP12, ALDH1A3, ALOX15B, ANXA3, ARMCX2, ATF3, ATP2C1, BAG1, BEX3, BIK, BTG3, CA12, CA2, CASP10, CCN1, CCNF, CD40, CD52, CD79A, CELF2, CENPU, CHMP5,
CHN1, CHRDL1, CIRBP, CIT, CLC, CLTA, CNN3, COCH, COL4A5, CPA3, CRK, CRMP1, CTSK, CXCL1, CXCL11, CXCL2, CYB5B, CYFIP2, CYP1B1, DCK, DCLK1, DEFA4, DENND5A, DLC1, DMTF1,
DNAJB6, DNAJC15, DOP1B, DPP6, DUSP12, DUSP2, EAPP, ECHDC3, EGR1, EGR3, ELMO1, EMP3, EREG, ESRP1, ETS2, FABP4, FAM3C, FBLN1, FKBP11, FOSB, FXYD6, GABRA5, GADD45A, GNA15, GNG12,
GOLM1, GPA33, GREM1, GSDME, GUCY1A1, GULP1, HEATR1, HERC6, HMGB1, HMGCS2, HPGD, HSPA1A, HSPG2, ID1, IER5, IFITM1, IFT57, IL24, ISG15, JCHAIN, JMJD6, KANK1, KCNS3, KCTD3, KDM3B,
KDR, KIF20A, KLF2, KYAT3, LBH, LIG1, LMNB2, LRRC15, LSR, MAD2L1, MALL, MAPKAPK5, MARCKSL1, MED13L, MELK, MFF, MLPH, MMD, MSANTD2, MXRA7, NBEA, NDUFB6, NDUFS4, NID2, NKX3-1,
NLRP2, NPIPB3, NR4A1, NRIP1, NT5E, NUPR1, NVL, OAS3, OLFM1, OLFML2A, PALLD, PCDH17, PDE2A, PDE4DIP, PDE9A, PDGFRL, PDIA3, PDLIM5, PDP1, PELI1, PER1, PFDN4, PHACTR2, PIEZO1, PIK3R1,
PKIG, PLEKHF2, PLK2, PLP1, PLPP3, PLXDC1, PPP2R5E, PRKACB, PSMB3, PSTPIP2, PTP4A1, PWWP3A, PXN, RAB38, RAD51C, RAP2B, RFC5, RGCC, RHOB, RIPK2, RNF128, RNF144A, RNF38, RNPS1, RPF1,
RPIA, RPS27L, RPS6KA2, RRS1, RXYLT1, SAFB, SCG5, SCP2, SCUBE2, SEC61G, SEMA3C, SFRP4, SLC16A1, SLC25A24, SLC35A1, SLC35A3, SMYD2, SNAI2, SOD2, SORL1, SOX11, SPTBN1, SQOR, SSH1, STK26,
SUCLG2, SUPV3L1, SYT1, TARP, TBC1D8, TBX2, TCEAL9, TCF4, TCN1, TENT5A, TGFB1, THBS1, TIPARP, TMEM131L, TMPRSS2, TNFAIP8, TPD52, TPSAB1, TPSB2, TRA2A, TRAF3IP2, TRIB1, TRIO, TSC22D1, TSEN2,
TSPAN4, TUBB6, TXNDC9, UBB, UBE2J1, UBE3C, UST, VAT1, VDAC1, WEE1, WSB2, WT1, WTAP, YWHAB, ZBTB16, ZBTB20, ZC3H12A, ZEB1, ZFAND1, ZMAT3, ZNF43, ZNF652
